Organism: Homo sapiens
Source: CM4AI KOLF21J CRISPRi Gene Perturbation Atlas, Harmonizome

Up-regulated genes (236):
ABCA10, ABCA9, ABCC9, ACTL6B, ADGRE5, ADORA3, ADTRP, AGT, AHSG, AIFM3, AIP, ANKS4B, APBB1IP, APOB, APOM, ARG1, ARHGEF39, ASIC3, ATG2B, ATP6V1C2, B3GALT2, BCL2L14, BCL9, BFSP2, BMP5,
BSND, BTRC, BZW1, C9orf152, CALR3, CAPN5, CARD9, CBLN3, CCDC152, CCNA1, CD68, CD86, CDK7, CEACAM5, CEP135, CFAP52, CIAO3, CLDN22, CLEC4C, CMTM2, CPA2, CRHR1, CRTAM, CRYBB1, CSDC2,
CTSO, DHX36, DIPK2A, DNAH6, EBF2, EEF1AKMT1, ENPP3, EPO, ERAP2, ERVFRD-1, EVPL, FAM135B, FAM153A, FAM163A, FAM229A, FAM86B2, FANK1, FGF20, FLRT1, GAD2, GALNT9, GALNTL6, GATB, GIPR, GIT1,
GLCCI1, GLRB, GLS2, GLTP, GMNC, GNAT2, GPD1, GPR68, GPR83, GRIN2D, GTF2E2, GYS2, HCRTR2, HECW1, HEMGN, HES7, HGD, HRCT1, HSD3B7, IFITM10, IGSF23, IL19, IL1A, IL40, ITPKA,
ITPRID1, JARID2, KCNA7, KCNIP2, KCNK15, KCNS1, KDM3A, KLHDC8A, KPNA7, LAMB4, LGSN, LHX1, LIPH, LOC114841035, LOC124902436, LOC124903233, LPA, LRRC73, LRRN4, MAX, MCMBP, MFAP4, MGAM, MINAR2, MOS,
MRPL53, MSC, NCF1, NECTIN4, NFE2, NLRP7, NPC1L1, NPIPA6, NPIPB7, NRXN1, NTRK1, NTRK2, NUDT18, NXPH3, OLFML1, OPN1SW, OR4D1, OR8A1, OTOA, OVCH1, OXCT2, PAPOLG, PARVG, PCDHGA1, PCDHGA3,
PLB1, PLK5, PRB4, PRDM13, PRELP, PRG2, PRODH, PROZ, PRRT1B, PXT1, RANBP3L, RBM39, RCC1L, RFX6, RGPD3, RIN1, RNF224, RPP25L, RTL5, RUFY4, SAPCD1, SCAMP1, SCN7A, SCNN1D, SCNN1G,
SCRG1, SDR42E2, SEMA6D, SF1, SH2D4B, SHOX, SLC35G5, SLC5A11, SNAP91, SOST, SPACDR, SPAM1, SPDL1, SPHKAP, SPINT4, SPMIP2, SPNS2, STAR, SULT1C4, SVOP, SYCP1, SYT1, TACC2, TAFA1, TENT5D,
TERB1, TEX46, TEX48, TFEC, THSD1, TMED6, TMEM121, TMEM176B, TMEM255A, TMEM79, TMPPE, TNNT1, TRIM15, TRIP11, TSGA10, TSNAXIP1, TTLL2, TUBA8, TUBB8, TYRP1, UBXN10, UCP3, USP39, VCL, VCX3B,
VSIG10L2, WDR72, WFDC10A, YIPF7, YPEL4, ZMYM3, ZNF534, ZNF705D, ZNF750, ZNF799, ZNF837

Silenced gene: EXOSC1
